# CPC008 VCAP 24H-vu0418939-2-10.0

Organism: Homo sapiens
Source: Enrichr library LINCS L1000 Chem Pert
Set type: genes differentially expressed after treatment with a drug or compound
Resource: https://clue.io/

Up-regulated or higher (225):
AASS, ABCA1, ABCA4, ABCA5, ABCD3, ACTB, ACVR1, ADAM11, ADCY2, ADH5, ALDH18A1, ALDOB, ANK1, ANKMY1, ANP32A, AOX1, AP3S2, APMAP, APOE, APOO, APPBP2, ARID1A, ARL4D, ARL6IP4, ASIC2,
ASMT, ASPM, ASRGL1, ATG9A, ATP13A3, ATP2A3, ATP2B1, ATP5F1D, ATP8A1, AURKA, AVEN, B9D2, BAG4, BAP1, BCKDK, BCL10, BLCAP, BRAP, C11orf71, CALU, CAPRIN1, CASP10, CASP6, CBLL1, CCDC59,
CCDC92, CCHCR1, CCL25, CCNA2, CCND1, CD24, CD300A, CD44, CD53, CD55, CD81, CDC14A, CDC14B, CDC25B, CDC45, CDH15, CDHR1, CDK5R1, CEBPD, CEP72, CERS4, CFH, CHRNA9, CLN3, COCH,
COL8A1, COLGALT2, CPA2, CRADD, CREB1, CREB3L1, CREBBP, CRYGC, CSF3R, CSN3, CTDP1, CTDSP1, CTTN, CYB5R2, CYP4F11, DCAF10, DCAF11, DDX27, DHRS12, DHRS2, DICER1, DNAH6, DNAJC6, DPF2, DPT,
DPYD, DRD2, DSCR4, DTL, DYNC1LI1, DYNC2LI1, EDA2R, EDDM3B, EDEM3, EGOT, EHD2, EIF1AX, EIF3M, ENPP1, EP300, EPOR, ERLIN1, ESYT1, ETAA1, FAIM, FAM53C, FBL, FBXO9, FGA, FLJ42627,
FOXG1, FOXRED2, GABRB3, GADD45B, GATD3, GHR, GNAQ, GNG13, GNL2, GOLGA2, GPER1, GPR22, GRN, GSTA3, GULP1, HBB, HCG4B, HEMK1, HHEX, HIGD1B, HLA-DMA, HLA-DRA, HNF4G, HNRNPA3, HOXB8,
HSD17B11, IGFBP1, IGFBP2, IL6ST, IQGAP1, ITGBL1, JMJD7, JPT2, JUN, KIF2C, LILRB3, LMO4, LONP2, LOXL1, LOXL2, LSM14A, MARS1, MBOAT7, MELK, MEST, MISP, MNAT1, MPC2, NFKBIA, NKAPD1,
NOX4, NPRL2, NPY, NUP93, PAX4, PDGFRA, PKP3, PLCE1, PPARG, PRB1, PRCP, PSMB8, PSMC6, PTGDR, PTK2B, PTN, PTPN22, PTPRC, PTPRF, RAP1GAP, RBM15B, REX1BD, RGS5, RHOV, RRP8,
SIRT3, SKIC2, SLC2A6, SMYD3, SNCA, SOX11, SPACA9, SPAG7, STIMATE, STK10, STX1A, STXBP2, SYNGR3, TANK, TBC1D9, TBXA2R, TCF12, TCP11L1, TENT4A, TLCD3A, TMEM230, TMEM97, WASHC3, ZC3H7B, ZNF132

Down-regulated or lower (121):
- CENPC (centromere protein C)
- HMBS (hydroxymethylbilane synthase)
- UBE3C (ubiquitin protein ligase E3C)
- CAD (carbamoyl-phosphate synthetase 2, aspartate transcarbamylase, and dihydroorotase)
- ACOT7 (acyl-CoA thioesterase 7)
- ETV1 (ETS variant transcription factor 1)
- CHST5 (carbohydrate sulfotransferase 5)
- STAT5B (signal transducer and activator of transcription 5B)
- LAMC3 (laminin subunit gamma 3)
- FLJ20712 (uncharacterized FLJ20712)
- BAD (BCL2 associated agonist of cell death)
- KCNK7 (potassium two pore domain channel subfamily K member 7)
- ETV5 (ETS variant transcription factor 5)
- AMH (anti-Mullerian hormone)
- DAXX (death domain associated protein)
- CD84 (CD84 molecule)
- TNIP1 (TNFAIP3 interacting protein 1)
- ACOX1 (acyl-CoA oxidase 1)
- SMNDC1 (survival motor neuron domain containing 1)
- GRK3 (G protein-coupled receptor kinase 3)
- ANXA11 (annexin A11)
- AGBL3 (AGBL carboxypeptidase 3)
- TASP1 (taspase 1)
- BRCA1 (BRCA1 DNA repair associated)
- CAPNS1 (calpain small subunit 1)
- BICD2 (BICD cargo adaptor 2)
- GPR25 (G protein-coupled receptor 25)
- MYL9 (myosin light chain 9)
- ITPR3 (inositol 1,4,5-trisphosphate receptor type 3)
- UBE3B (ubiquitin protein ligase E3B)
- ZNF862 (zinc finger protein 862)
- APBA2 (amyloid beta precursor protein binding family A member 2)
- APOBEC3A (apolipoprotein B mRNA editing enzyme catalytic subunit 3A)
- HNRNPH2 (heterogeneous nuclear ribonucleoprotein H2)
- EFCAB14 (EF-hand calcium binding domain 14)
- KCNK15 (potassium two pore domain channel subfamily K member 15)
- HNRNPH3 (heterogeneous nuclear ribonucleoprotein H3)
- PROS1 (protein S)
- ANXA2P3 (annexin A2 pseudogene 3)
- FRS3 (fibroblast growth factor receptor substrate 3)
- CYP1A2 (cytochrome P450 family 1 subfamily A member 2)
- CENPA (centromere protein A)
- KCTD14 (potassium channel tetramerization domain containing 14)
- PSMG1 (proteasome assembly chaperone 1)
- TIMM17B (translocase of inner mitochondrial membrane 17B)
- SLF2 (SMC5/6 complex localization factor 2)
- CCL22 (C-C motif chemokine ligand 22)
- NR0B2 (nuclear receptor subfamily 0 group B member 2)
- PRKACA (protein kinase cAMP-activated catalytic subunit alpha)
- ARFIP1 (ARF interacting protein 1)
- PAICS (phosphoribosylaminoimidazole carboxylase and phosphoribosylaminoimidazolesuccinocarboxamide synthase)
- ATP6V1D (ATPase H+ transporting V1 subunit D)
- ASB1 (ankyrin repeat and SOCS box containing 1)
- CTTN (cortactin)
- IFT74 (intraflagellar transport 74)
- H3-3B (H3.3 histone B)
- ELF5 (E74 like ETS transcription factor 5)
- CBLB (Cbl proto-oncogene B)
- BDH1 (3-hydroxybutyrate dehydrogenase 1)
- PAPPA2 (pappalysin 2)
- OXCT1 (3-oxoacid CoA-transferase 1)
- CLDN9 (claudin 9)
- GFI1B (growth factor independent 1B transcriptional repressor)
- ECEL1 (endothelin converting enzyme like 1)
- PIN1P1 (peptidylprolyl cis/trans isomerase, NIMA-interacting 1 pseudogene 1)
- NR4A2 (nuclear receptor subfamily 4 group A member 2)
- BCAS3 (BCAS3 microtubule associated cell migration factor)
- AKR7A3 (aldo-keto reductase family 7 member A3)
- OR7C1 (olfactory receptor family 7 subfamily C member 1)
- ANXA5 (annexin A5)
- DCAF6 (DDB1 and CUL4 associated factor 6)
- GRAMD4 (GRAM domain containing 4)
- IL16 (interleukin 16)
- DICER1 (dicer 1, ribonuclease III)
- PTK2 (protein tyrosine kinase 2)
- GNA11 (G protein subunit alpha 11)
- E2F3 (E2F transcription factor 3)
- CAPRIN1 (cell cycle associated protein 1)
- NR0B1 (nuclear receptor subfamily 0 group B member 1)
- PLEKHH3 (pleckstrin homology, MyTH4 and FERM domain containing H3)
- PRR16 (proline rich 16)
- MSH6 (mutS homolog 6)
- TMEM242 (transmembrane protein 242)
- NR3C1 (nuclear receptor subfamily 3 group C member 1)
- RECK (reversion inducing cysteine rich protein with kazal motifs)
- TLR4 (toll like receptor 4)
- KPNA6 (karyopherin subunit alpha 6)
- CD80 (CD80 molecule)
- INF2 (inverted formin 2)
- CDK10 (cyclin dependent kinase 10)
- DYSF (dysferlin)
- LCK (LCK proto-oncogene, Src family tyrosine kinase)
- ABCA8 (ATP binding cassette subfamily A member 8)
- ANKLE2 (ankyrin repeat and LEM domain containing 2)
- AURKA (aurora kinase A)
- TARBP1 (tRNA guanosine 2 -O-methyltransferase TARBP1)
- MAPK9 (mitogen-activated protein kinase 9)
- NUS1P3 (NUS1 pseudogene 3)
- CDKN1A (cyclin dependent kinase inhibitor 1A)
- ATF5 (activating transcription factor 5)
- BTN3A1 (butyrophilin subfamily 3 member A1)
- GUCA2B (guanylate cyclase activator 2B)
- FBN2 (fibrillin 2)
- ANKRD36BP2 (ankyrin repeat domain 36B pseudogene 2)
- CHIC2 (cysteine rich hydrophobic domain 2)
- CES1 (carboxylesterase 1)
- NGRN (neugrin, neurite outgrowth associated)
- EID1 (EP300 interacting inhibitor of differentiation 1)
- CALM3 (calmodulin 3)
- CCNF (cyclin F)
- ADAM17 (ADAM metallopeptidase domain 17)
- LILRB3 (leukocyte immunoglobulin like receptor B3)
- DBN1 (drebrin 1)
- CNIH1 (cornichon family member 1)
- SRCAP (Snf2 related CREBBP activator protein)
- FKBP4 (FKBP prolyl isomerase 4)
- CD86 (CD86 molecule)
- CABIN1 (calcineurin binding protein 1)
- DPP6 (dipeptidyl peptidase like 6)
- CNPPD1 (cyclin Pas1/PHO80 domain containing 1)
- CD8A (CD8 subunit alpha)
